Brivudine_HepG2/C3A
Homo sapiens, Harmonizome dataset Tahoe Therapeutics Tahoe 100M Perturbation Atlas

Brivudine perturbation in HepG2/C3A cell line (Tahoe Therapeutics)

Set type: drug perturbation
Association: gene-drug perturbation associations by differential expression of gene following drug perturbation
Measurement: gene expression by RNA-seq

Increased expression (100):
IGFBP1, HSP90AB1, DSPP, AKAP12, SERPINA1, HIVEP2, VEGFA, APLP2, SVIL, ENO1, EEF1A1, DTNA, SPTBN1, PDLIM5, HSP90B1, HSPA5, RPL3, SAMD4A, UBC, PLOD2, PPP1R15A, FAM107B, GBE1, ITGA2, CCL20,
HSP90AA1, KYNU, AFF1, MBNL2, ATXN1, IGF2BP2, ABTB2, DDIT4, RPS3, EIF3A, RACK1, RPS12, SYNE1, PAWR, SDC4, ANKRD1, CRIM1, PLCB1, INTS6, TF, PDIA6, HSPD1, PICALM, MACF1, AGAP1,
DNAJC5, ANKRD11, EEF2, EEF1G, ASPH, FOXP1, TNS1, PALLD, MYH9, FERMT2, DST, SERTAD2, HSPA1A, MBNL1, TIMP1, RPL37A, SLC2A3, HNRNPU, ERN1, HERC4, SIK3, DIAPH1, CANX, CCDC88A, SMAD3,
CSGALNACT2, BIRC3, RPS18, LDHA, CALR, FAM13A, QKI, DSCAM, MYO6, HSPA9, POTEF, GOLGA4, FAT1, KTN1, GDI2, EXT1, KMT2C, ACTR3, ANKRD12, CPE, NFKBIA, TTC3, BNIP3, HSPH1, RPL14

Decreased expression (100):
- APOB (apolipoprotein B)
- FN1 (fibronectin 1)
- APOA2 (apolipoprotein A2)
- ACSL4 (acyl-CoA synthetase long chain family member 4)
- EHBP1 (EH domain binding protein 1)
- TM4SF1 (transmembrane 4 L six family member 1)
- SERPINE1 (serpin family E member 1)
- MAML2 (mastermind like transcriptional coactivator 2)
- TPT1 (tumor protein, translationally-controlled 1)
- SCD (stearoyl-CoA desaturase)
- NPAS2 (neuronal PAS domain protein 2)
- EML4 (EMAP like 4)
- VPS54 (VPS54 subunit of GARP complex)
- ELL2 (elongation factor for RNA polymerase II 2)
- ZMYND8 (zinc finger MYND-type containing 8)
- A2M (alpha-2-macroglobulin)
- UBE2D2 (ubiquitin conjugating enzyme E2 D2)
- NKD1 (NKD inhibitor of Wnt signaling pathway 1)
- TMEM123 (transmembrane protein 123)
- TRIM26 (tripartite motif containing 26)
- CP (ceruloplasmin)
- SNTB1 (syntrophin beta 1)
- TMSB10 (thymosin beta 10)
- LRMDA (leucine rich melanocyte differentiation associated)
- CFB (complement factor B)
- PTCHD4 (patched domain containing 4)
- SERPINA3 (serpin family A member 3)
- MAGI2 (membrane associated guanylate kinase, WW and PDZ domain containing 2)
- ITIH2 (inter-alpha-trypsin inhibitor heavy chain 2)
- SLC6A14 (solute carrier family 6 member 14)
- OSMR (oncostatin M receptor)
- GNAS (GNAS complex locus)
- ITPR2 (inositol 1,4,5-trisphosphate receptor type 2)
- TFPI (tissue factor pathway inhibitor)
- HMGA1 (high mobility group AT-hook 1)
- FRMD5 (FERM domain containing 5)
- IFITM1 (interferon induced transmembrane protein 1)
- ITGA1 (integrin subunit alpha 1)
- RPS21 (ribosomal protein S21)
- ABCA1 (ATP binding cassette subfamily A member 1)
- NCOA7 (nuclear receptor coactivator 7)
- ATP10A (ATPase phospholipid transporting 10A (putative))
- LYZ (lysozyme)
- GPAM (glycerol-3-phosphate acyltransferase, mitochondrial)
- STAT1 (signal transducer and activator of transcription 1)
- GMDS (GDP-mannose 4,6-dehydratase)
- KPNB1 (karyopherin subunit beta 1)
- RNF213 (ring finger protein 213)
- RPL35A (ribosomal protein L35a)
- TPM4 (tropomyosin 4)
- APOE (apolipoprotein E)
- FNDC3B (fibronectin type III domain containing 3B)
- CAMK2N1 (calcium/calmodulin dependent protein kinase II inhibitor 1)
- SLC16A3 (solute carrier family 16 member 3)
- PEG3 (paternally expressed 3)
- RPL11 (ribosomal protein L11)
- ARL5A (ARF like GTPase 5A)
- IGF2 (insulin like growth factor 2)
- VCL (vinculin)
- MX2 (MX dynamin like GTPase 2)
- ZFHX3 (zinc finger homeobox 3)
- ABTB3 (ankyrin repeat and BTB domain containing 3)
- PDGFB (platelet derived growth factor subunit B)
- MARCKS (myristoylated alanine rich protein kinase C substrate)
- RERE (arginine-glutamic acid dipeptide repeats)
- EGR1 (early growth response 1)
- ZBTB20 (zinc finger and BTB domain containing 20)
- MALT1 (MALT1 paracaspase)
- ISG15 (ISG15 ubiquitin like modifier)
- ARFGEF2 (ARF guanine nucleotide exchange factor 2)
- HIF1A (hypoxia inducible factor 1 subunit alpha)
- ACSS3 (acyl-CoA synthetase short chain family member 3)
- PTBP3 (polypyrimidine tract binding protein 3)
- PARP14 (poly(ADP-ribose) polymerase family member 14)
- HMGA2 (high mobility group AT-hook 2)
- MBNL3 (muscleblind like splicing regulator 3)
- TNFSF14 (TNF superfamily member 14)
- ARID3A (AT-rich interaction domain 3A)
- DOK6 (docking protein 6)
- ST6GAL1 (ST6 beta-galactoside alpha-2,6-sialyltransferase 1)
- TGFBI (transforming growth factor beta induced)
- ANGPTL8 (angiopoietin like 8)
- GPC3 (glypican 3)
- KRT18 (keratin 18)
- KDM7A (lysine demethylase 7A)
- RAPGEF5 (Rap guanine nucleotide exchange factor 5)
- MTUS1 (microtubule associated scaffold protein 1)
- IFI6 (interferon alpha inducible protein 6)
- METTL9 (methyltransferase 9, His-X-His N1(pi)-histidine)
- FBF1 (Fas binding factor 1)
- CRLS1 (cardiolipin synthase 1)
- BMPR2 (bone morphogenetic protein receptor type 2)
- CCDC146 (coiled-coil domain containing 146)
- ERRFI1 (ERBB receptor feedback inhibitor 1)
- LMCD1 (LIM and cysteine rich domains 1)
- PLA2G2A (phospholipase A2 group IIA)
- PATJ (PATJ crumbs cell polarity complex component)
- ACSL3 (acyl-CoA synthetase long chain family member 3)
- WDFY2 (WD repeat and FYVE domain containing 2)
- LRRTM4 (leucine rich repeat transmembrane neuronal 4)
